LJP005 SKBR3 3H-mitoxantrone-3.33
Homo sapiens, Enrichr library LINCS L1000 Chem Pert

Set type: genes differentially expressed after treatment with a drug or compound
Resource: https://clue.io/

Up-regulated or higher (55):
AGT, APOC1, ATF3, BEX1, C1QTNF3, CA12, CACNA2D2, CNN3, CXCL2, CXCL8, CXCR4, DDX3Y, DLK1, DNAJC12, FOS, FOSB, GPM6A, GPR183, GRIA2, ICAM1, IER3, IFI6, IFIT1, IGFBP2, ISG15,
JUN, LGALS3BP, LGR5, LXN, MLLT11, MTSS1, NAT1, NEFL, NMB, NR4A1, NR4A2, PAK1, PCCA, PCP4, PCSK1, PMAIP1, PRKACB, PXDN, RELB, RGS1, RHOB, RNASE6, RPS4Y1, SERPINA1, SPP1,
SYT1, TMEM47, WFDC2, ZBTB18, ZFP36

Down-regulated or lower (48):
ADRB2, AHNAK, AHNAK2, ALB, ARID4B, ARID5B, ASXL2, CCNF, CD24, CDCA4, CEBPB, CEBPG, CLTB, CREB1, CSTA, DCLRE1C, DIO2, DNAJB1, DSP, DUSP6, EIF4A1, EIF5, HERPUD1, HSPA6, KMO,
LUM, LYZ, MAT2A, MYBL1, MYC, NET1, NFKBIA, OPN3, PHACTR2, PIK3R1, PLPP3, PTPRO, RIPK4, S100A7, SERPINB5, SLC5A3, SMAD1, TACSTD2, TFAP2A, TRIB3, TUBA4A, WNT5A, ZBTB35
